# Human brain (front cortex) 28 years vs 55 years GSE53890 aging:226

Organism: Homo sapiens
Source: Enrichr library Aging Perturbations from GEO
Set type: genes differentially expressed between older and younger samples
Resource: http://www.ncbi.nlm.nih.gov/geo/

Up-regulated or higher (310):
CCDC92 ZYX EID2B IRF2BP1 LOC100996385 GABRB1 LOC100505501 YBEY KCNS1 RHOBTB3 CHCHD10 NRSN2 TTTY15 LOC100133583 SHISA6 CYBRD1 AMFR GASK1B PPDPF TOX RORB EPHB6 IGFBP2 HSF2BP MARCO
FAM107A LOC101928307 MYPOP CAMK2A SDC4 MALAT1 ABLIM1 SCN1B TNFRSF6B MEG3 CALY NPTN-IT1 MSANTD2 GMPR TRAPPC1 FCRLB LOC283788 RGPD2 PPP1R1B USP9Y LOC100507390 REG1B LINC00844 LMTK3 ECM1
TLNRD1 PPIL3 ZNF385A RNF182 SDHAP3 PPP1R16A LENG8 MGAT4C GNG13 LINC00342 SLC17A6 H1-2 GAS2 RPL37A LOC100272216 SLC14A1 ALDH3A1 OMD ARL17B PKM CARNS1 STXBP6 SLC47A1 ECRG4 RPS4Y1
LOC100509558 NEUROD1 MT1X CTXN3 HDDC3 BCL7A SELENOO CLK1 C8B RAB11B ANKRD13C-DT SMG1P3 ZBTB16 TPP1 ZFPM2 RSPO2 POP5 SPTBN2 SFRP2 ITM2A GOLGA6L5P MT1F PTGDS CENATAC SERPIND1
LHX2 ACOT4 EIF1AY C6orf136 ANKRD20A9P ANKRD36B SCAF1 MYL9 ZBBX LONRF2 GLG1 ARHGDIA INTS6L PILRB LOC100505584 NMRK1 ACKR1 HSPB3 C16orf89 IDI2-AS1 ANXA3 CHST7 PLEC SLC26A2 MAFF
PRODH RAB30-DT GABRA3 PLXNB3 LINC00537 PEG3-AS1 ELOVL7 ZP3 HBB LOC100190986 SPRYD7 SLC19A2 PMS2P9 NOL12 SLPI STAC2 BAIAP3 TDRD9 GALNT15 NEAT1 CENPB ARSA ALG9 BMP4 TENM2
ZNF738 VEGFB LOC113230 TUBB4A AMY1A ZNF791 KDM5D MMP24OS LINC00326 LIAT1 FKBP5 PAX8-AS1 SLC16A9 HAPLN4 THAP9-AS1 VAMP1 LINC01088 OGN PRRC2A RAD23A ADHFE1 MT2A PLCXD3 TLCD1 AP1M1
POMZP3 NAA80 SLC16A1 NTSR2 GPX3 WASH2P LOC286272 LOC100507636 GRIN1 ZNF395 CAB39L MIR124-1HG MT1H PTK2B GPR143 LOC729732 PLTP AGAP4 QPCT GBF1 STAT6 APOD NFKBIA KCTD13 C1QC
LOC100506563 PLA1A SNHG9 LINC01002 CARTPT SPARC LOC729570 MYH9 LOC100287497 TTF1 EFHD1 FGF13 MT1E CPLX1 MARCHF2 FAM229A LINC01347 FGFR3 MEST VWF ADCYAP1 HHATL TULP4 ZNF436-AS1 IQCB1
RYR1 LOC100507625 PCDHGA3 CEBPD CRLF1 GSTT2 SLC16A6 SPOCK2 PRELP DCXR COL9A3 GPR108 FBXO46 NPIPB5 FTX STX1B CNN1 FBXO6 LOC100128727 GFPT2 MEG8 ISLR GGT5 CERNA1 CSMD3
SMG1P5 ANKRD2 HBG2 TCFL5 HNRNPU HBA1 SSBP3 OPN3 ETNPPL SCRT1 LOC100507397 LINC01551 DSP WFS1 AMIGO2 H1-0 TOX2 ACVR1C KNSTRN BSG DACH2 UPP1 KCNC4 CSDE1 CACNA1A
WSB1 FUBP3 APCDD1 MIS12 HERC2P9 TWIST1 PRPH2 GJB2 GINM1 AKT1S1 SON NFIL3 LPL CORO6 EFEMP1 CTXN1 STAT4 PODXL SELENON ATP1A3 KLC2 LINC00632 LOC100288152 NPIPB15 CFHR1
C8orf82 CES4A WBP2 MIR770 LOC100507237 RNF208 TXNIP LOC100506948 HSPB6 PYCR3

Down-regulated or lower (290):
PLP1 TMEFF1 RB1CC1 EIF2S3 CHRNB1 CHUK OAS1 RBM34 OR2L13 LOC100509764 TRIT1 HSPA1B NRSN1 ZNF407-AS1 PTPN11 CDC37L1 LOC284379 KRABD4 BRMS1L NPAP1 RFC4 RELN TUBA1A BRF2 MAN1A1
CT45A3 DNAJB4 RERGL AQP1 BST2 ARPP19 RABEP1 TMEM169 SPRED1 VDAC1 OR7A5 NETO2 SLAIN1 STARD4 LMBR1 KIFBP BRINP3 PTBP2 BLNK KRT17 TMEM196 XRCC3 HOMER1 ALKBH3 SEMA3E
ZNF91 CA2 CRIP2 CIRSR HSPA4 ERMN GALNTL5 ACAT2 ZNF436 KCTD4 LOC100290215 CA4 BMAL1 CAB39 LRRN1 ISG15 ARHGEF3 IFIT5 CXCL8 CHAF1B PENK B3GALNT1 MAFB TMEM170B EDIL3
DUSP14 GNAL KCTD16 GPR26 CMPK2 ZNF132 MITD1 VXN FAM149A DNAJA1 PLPPR4 RAP1GAP2 LINC01106 SCOC TUBB2A PPP1R21 MELK NUP85 COLEC12 ZNF600 PLAAT4 LINC00592 LRIF1 ZNF702P FHL2
HMGCS1 LRRC3B MGAT4B OLFML3 SCT LOC389831 SLC10A4 RSAD2 EPCAM CCZ1 ABCE1 HSD17B6 OLR1 MAP2K1 NADK2 SDHAP2 SMN2 DCK CXADR ITGB1BP1 KLK6 IFIT3 CPSF6 CCL2 LOC100507534
TTC33 NFKBIE TRAPPC6B SERTAD4BP ATP6V1C1 PFKFB3 SST RBM28 CDK8 MAL2 ACTR3B P2RY12 AMER1 UGT8 HPGDS KLRG1 BZW1 MYH10 TUBA4A FERRY3 NMU IFIT2 PRTFDC1 MX1 NUDT21
HSPA1A ANLN NEURL1B GSTT1 TMEM263 ENPP2 CHN2 RXFP1 TRIM47 RAD54L C8orf34 TDRD12 TDG GADD45A SMIM15 SC5D GLTP RSL24D1 RAB33A DEMA1 IFIT1 SCRG1 ZNF510 HMOX1 FOS
ZNF302 PLPPR3 C12orf75 PCP4 CCT2 MIR7-3HG CA10 SLC25A27 TUBB2B MOG NXPH1 NAE1 MORC3 LCLAT1 CALB1 GRPEL2 ABCD2 ADAM10 ASPHD2 KCTD3 NECTIN3 GUF1 IFI44L MFSD6 IFI6
DOK6 RACGAP1 HSP90AB1 RNF150 LYPLA1 CLUL1 CYP51A1 DACH1 TRIM23 GTF2H2 FGF13 PRDM12 DIRAS3 ZDBF2 JAKMIP2 LOC101927526 NCAM2 ADRA2A LYZ HSPA13 PRKCB ARL6 ADM NUS1P3 TIGAR
EPB41L4A-AS1 RBM18 SCARA3 SLCO6A1 GMFB STAT1 VTA1 ECHDC1 LOC100130705 DYRK2 NECAB1 DCPH1 PPP4R2 ADO CHI3L2 MORF4 JSRP1 ZNF134 TRHDE GABRA5 FEM1B LOC100288092 LY86-AS1 GTF2I SNHG17
AKAP5 LOC100287081 KCNIP1 CDK17 ANO3 CORT MYH13 RAB3C SERPINA3 PMAIP1 MSMO1 PDIA6 NPIPB3 THBS2 LANCL1 SLMO2-ATP5E NPY RASGRP1 GPR137C NCF1 TMEM135 NUDT4 MRPL13 ATP5MC2P1 HPR
LOC100128164 B3GNT2 HSPA6 ULK2 GPR88 IRF9 G3BP2 NLRP2 ALDH1A1 VPS41 FLJ45482 SDR16C5 KLF10 KLRC1 OR51M1

Study: GSE53890
